Gene set: CPC006 THP1 6H-mln4924-11.1
Species: Homo sapiens
Database: Enrichr library LINCS L1000 Chem Pert
Set type: genes differentially expressed after treatment with a drug or compound
Resource: https://clue.io/

Up-regulated or higher (120):
AASS, ABCC2, ABI2, ABI3BP, ACO2, ADGRE5, ADSS2, AKR1B1, ALDH3A1, ALG8, ALMS1, ALOX5AP, ANGPT2, ANKRA2, ANKRD36BP2, ANO10, AP3S2, APEH, APOE, ARHGAP19, ARHGAP35, ATF1, ATN1, ATP2A3, AURKA,
BAP1, BAZ2A, BCLAF1, BET1, BICD2, BRD3OS, CAD, CAPRIN1, CCNF, CD1B, CDHR1, CDK13, CEACAM5, CEP68, CHI3L1, CLU, CNMD, CNOT6, CNOT8, CPSF7, CRIPT, DPT, DTL, EAF2, ENSA,
EPS8, ESR1, FBXL12, FBXO11, FBXO5, GDI2, GRN, GYS1, HADHA, HOMER2, HSPH1, HTR3A, HUS1, IFI44L, IFNA2, IFT74, IL16, INF2, ING1, ITGA8, ITGB3, JPT2, KANSL2, KHDRBS3, KIF15,
KNL1, KRT31, L1CAM, MAGEB2, MARS1, MIA2, MTERF3, MTF2, MYOZ2, NABP1, NPBWR2, NPM1, NPRL3, NR2F6, NRG1, NTRK2, PLEKHH3, PMAIP1, PMP22, PNLIPRP2, PRPF18, PRY, PTK2B, RARB, RRAGA,
SGF29, SH3BP5, SOS2, ST3GAL6, STX1A, SYNGR3, SYNRG, TANC2, TBC1D1, TBC1D16, TG, TJAP1, TM9SF3, TMEM74B, TOMM70, UBE2C, UBQLN2, ULK2, WASF3, ZWINT

Down-regulated or lower (51):
ABCA6 ABI2 ACO2 ACOT7 ADRB3 AKR1C1 ALAS1 ALDH6A1 ARID5B ATP5F1D B3GAT1 B9D2 BAG3 CA3 CALM1 CALU CAPG CASP6 CDC20 CEP85 CETN1 CHRNA3 COL6A2 CPNE6 DCTD
DIDO1 DIMT1 DPM3 DUSP4 DUSP6 FDFT1 FZD9 GPR107 HPCAL4 ICA1 ICAM3 IFFO1 INSL4 KRT10 MLN PC PCGF1 PDGFRL PPP1R15A RAC2 RBM6 TDP2 ZNF451 ZNF821 ZNF83
ZNF862
